Set: tolbutamide-2359
Species: Homo sapiens
Database: Harmonizome dataset CMAP Signatures of Differentially Expressed Genes for Small Molecules
Set type: small molecule perturbation
Association: gene-small molecule associations by differential expression of gene following small molecule perturbation
Measurement: gene expression by microarray

Increased expression (99):
VAMP1, CD52, MLLT10, AKAP7, GULP1, E2F4, MED25, KIF1B, MNMIP1, GRM4, UBXN1, SLITRK5, RAB3GAP2, ZNF76, TBCD, PKP3, LHFPL6, NFKB2, G3BP1, EFNB3, MYCN, TPM1, A1CF, COMT, ALDH6A1,
EFCAB11, DNAJC4, INF2, IL12B, PVR, PTGER3, NRF1, PIK3IP1, PPARA, KCNMB1, RAMP1, PLIN2, ACSBG2, SWAP70, FER1L4, ELK4, LIMD2, OR2F1, MTMR3, HRH1, DUSP8, SPTLC3, CST1, TGFBR2, ARL3,
FAM86C1P, GPNMB, GVINP1, TSC22D4, WWP2, SPAG8, RBP3, LNPEP, KRT81, INO80D, RMND5A, DCN, IGHM, CLDN17, C1orf21, PPP1R16B, UST, CDK16, FOXG1, TULP3, TRA, RUSF1, CDHR1, TGFB1, TTLL5,
ASAP3, KSR1, RGS3, MAPT, PDLIM4, SPTAN1, FAM50B, LOC1720, ERG, FN1, LY6G6C, CAMK2A, SIDT2, SNX13, PPIL2, XDH, IFT140, STMN4, TLE3, CASP5, HFE, MATCAP2, TBKBP1, KCNH6

Decreased expression (98):
- AACS (acetoacetyl-CoA synthetase)
- ACTR8 (actin related protein 8)
- AEN (apoptosis enhancing nuclease)
- ALDOC (aldolase, fructose-bisphosphate C)
- ARF5 (ARF GTPase 5)
- ARHGEF18 (Rho/Rac guanine nucleotide exchange factor 18)
- ARID5B (AT-rich interaction domain 5B)
- ARPC1A (actin related protein 2/3 complex subunit 1A)
- ASPSCR1 (ASPSCR1 tether for SLC2A4, UBX domain containing)
- ATG16L1 (autophagy related 16 like 1)
- BAMBI (BMP and activin membrane bound inhibitor)
- BORA (BORA aurora kinase A activator)
- C10orf88 (chromosome 10 open reading frame 88)
- C17orf75 (chromosome 17 open reading frame 75)
- CCDC15 (coiled-coil domain containing 15)
- CCZ1B (CCZ1B vacuolar protein trafficking and biogenesis associated)
- CFL1 (cofilin 1)
- DDA1 (DET1 and DDB1 associated 1)
- DNAJC3 (DnaJ heat shock protein family (Hsp40) member C3)
- DNAJC7 (DnaJ heat shock protein family (Hsp40) member C7)
- DNASE1L1 (deoxyribonuclease 1 like 1)
- DOK1 (docking protein 1)
- DRAM1 (DNA damage regulated autophagy modulator 1)
- EXOC5 (exocyst complex component 5)
- GMPPA (GDP-mannose pyrophosphorylase A)
- GNA13 (G protein subunit alpha 13)
- GPR22 (G protein-coupled receptor 22)
- GTF2I (general transcription factor IIi)
- HAUS3 (HAUS augmin like complex subunit 3)
- HEMK2 (HemK methyltransferase 2, ETF1 glutamine and histone H4 lysine)
- HIRA (histone cell cycle regulator)
- HOOK2 (hook microtubule tethering protein 2)
- HYAL2 (hyaluronidase 2)
- KBTBD4 (kelch repeat and BTB domain containing 4)
- KDM5C (lysine demethylase 5C)
- KLHDC4 (kelch domain containing 4)
- LDAF1 (lipid droplet assembly factor 1)
- LMNB1 (lamin B1)
- MAP3K2 (mitogen-activated protein kinase kinase kinase 2)
- MBD5 (methyl-CpG binding domain protein 5)
- MED22 (mediator complex subunit 22)
- MED23 (mediator complex subunit 23)
- MIS18BP1 (MIS18 binding protein 1)
- MKKS (MKKS centrosomal shuttling protein)
- MNS1 (meiosis specific nuclear structural 1)
- MPDU1 (mannose-P-dolichol utilization defect 1)
- MYL12A (myosin light chain 12A)
- NUS1P3 (NUS1 pseudogene 3)
- OCEL1 (occludin/ELL domain containing 1)
- OSGEPL1 (O-sialoglycoprotein endopeptidase like 1)
- OXR1 (oxidation resistance 1)
- P2RX1 (purinergic receptor P2X 1)
- PCYOX1 (prenylcysteine oxidase 1)
- PDSS2 (decaprenyl diphosphate synthase subunit 2)
- PHKG2 (phosphorylase kinase catalytic subunit gamma 2)
- PMCH (pro-melanin concentrating hormone)
- PTER (phosphotriesterase related)
- RAB3A (RAB3A, member RAS oncogene family)
- RAB5C (RAB5C, member RAS oncogene family)
- RABEPK (Rab9 effector protein with kelch motifs)
- RAD54L2 (RAD54 like 2)
- RBM4B (RNA binding motif protein 4B)
- REEP4 (receptor accessory protein 4)
- RNF141 (ring finger protein 141)
- RPL23AP7 (ribosomal protein L23a pseudogene 7)
- RTL10 (retrotransposon Gag like 10)
- SENP2 (SUMO specific peptidase 2)
- SIPA1 (signal-induced proliferation-associated 1)
- SKA1 (spindle and kinetochore associated complex subunit 1)
- SLC17A5 (solute carrier family 17 member 5)
- SLC25A40 (solute carrier family 25 member 40)
- SLC26A2 (solute carrier family 26 member 2)
- SNIP1 (Smad nuclear interacting protein 1)
- SPIN1 (spindlin 1)
- SRD5A3 (steroid 5 alpha-reductase 3)
- STIM1 (stromal interaction molecule 1)
- TASP1 (taspase 1)
- TCTN2 (tectonic family member 2)
- TEDC2 (tubulin epsilon and delta complex 2)
- TIMM50 (translocase of inner mitochondrial membrane 50)
- TMEM134 (transmembrane protein 134)
- TNRC6B (trinucleotide repeat containing adaptor 6B)
- TOMM22 (translocase of outer mitochondrial membrane 22)
- TRIM5 (tripartite motif containing 5)
- TSC22D1 (TSC22 domain family member 1)
- UEVLD (UEV and lactate/malate dehyrogenase domains)
- UGDH (UDP-glucose 6-dehydrogenase)
- USP19 (ubiquitin specific peptidase 19)
- WDR76 (WD repeat domain 76)
- ZBTB39 (zinc finger and BTB domain containing 39)
- ZFTA (zinc finger translocation associated)
- ZNF140 (zinc finger protein 140)
- ZNF253 (zinc finger protein 253)
- ZNF32 (zinc finger protein 32)
- ZNF35 (zinc finger protein 35)
- ZNF408 (zinc finger protein 408)
- ZNF654 (zinc finger protein 654)
- ZSCAN26 (zinc finger and SCAN domain containing 26)
